CPC016 ASC 24H-pp 1-10.0
Homo sapiens, Enrichr library LINCS L1000 Chem Pert

Set type: genes differentially expressed after treatment with a drug or compound
Resource: https://clue.io/

Up-regulated or higher (62):
ADAP1 ADRA1A AHCYL2 APOF APRT ARHGAP19 ARHGAP22 ASB4 ATP6V0E1 AZU1 B3GALT1 BRAP CASP6 CCL11 CD40 CDC45 CDV3 CLOCK COMT COX7A2 CTNNAL1 CTRB2 DLGAP2 DTL EIF4EBP1
ESYT1 ETAA1 EZR GNL3L GNRHR GPER1 GTF2H2B HIC2 IFRD1 IFT81 IL16 IL17RC IL25 INPP5D INVS ITGA2 KAZN KIF20A LOC100170939 LOC1720 MEST NR4A3 NRSN2 NRTN NSMCE4A
NTRK2 PGAM1 PRDM5 RASA1 RPS6KB1 SNHG20 TMEM267 TRBV10-2 ULK2 VPS72 ZNF821 ZNF83

Down-regulated or lower (91):
ABI2 ACOX1 ACTB ADA2 ADAP2 ADCY2 ADH1B ADRB2 AP1M2 APBB2 APC2 APOE APOOL ARHGAP25 ARHGAP35 ATAD2 ATF4 ATP6V0E1 ATP9A ATXN2L AVEN AVIL BAD BCL7A BCLAF1
BEX4 BLCAP C2CD2 CACNG4 CACNG5 CAPN10 CASP2 CCL5 CD163 CELSR3 CGREF1 CHMP6 CHRNA4 CIB2 CLSTN1 CPA2 CPNE6 CTBP2 DRAM1 DYRK2 EDA EHMT1 EPAS1 EPS8 EPS8L1
ERAL1 ETV3 FAM149B1 FGFR2 GAPDH GATA3 GFI1B GNAS HLA-DMA HTR5A IL4R IQGAP1 ITGB3 KRT12 MYL9 NALF2 NPBWR2 NPEPL1 NR2F6 PIGB PMP22 PMPCA PNLIPRP2 POU5F1P4 PTPN21
RARB REEP4 RPA1 RREB1 SEC22B SH3BP5 SLC38A6 SLC5A6 SPINK2 ST3GAL6 STAT5B TIMM17B URI1 VGLL4 VPS26C WNT6
